tiaprofenic acid-2852
Homo sapiens, Harmonizome dataset CMAP Signatures of Differentially Expressed Genes for Small Molecules

Set type: small molecule perturbation
Association: gene-small molecule associations by differential expression of gene following small molecule perturbation
Measurement: gene expression by microarray

Increased expression (99):
ABHD18, ACTL8, AGRN, AKAP11, AKAP8L, ANP32A-IT1, APLP2, ASB1, ATM, BLTP1, BUB1, CASP2, CBX8, CD82, CDC14B, CDK13, CDKAL1, CELSR3, CFLAR, CYRIB, DBT, DNAAF11, DYNC1LI2, EZR, FCGR2C,
FKRP, GINS4, GNL3L, GUSBP3, HDAC6, HFE, ICA1, IDS, IGF1R, IL6ST, ING2, ITM2C, KCNH2, KCTD7, KLHL24, LEPR, LRRFIP1, MBOAT7, MBTD1, MED18, MEX3D, MINDY2, MITF, MYOF, N4BP1,
NCKAP1, NDRG2, NF1, NFATC1, NFX1, NPC1, NUCKS1, OAZ3, PARD6B, PBXIP1, PDE4DIP, POM121, POU2F2, RAB11FIP3, RABGAP1, RALGPS2, RNF39, RNFT1, RNGTT, SATB2, SAYSD1, SBNO1, SCD5, SENP5, SH3GL3,
SLC4A7, SRCAP, SUZ12P1, TM4SF1, TMC6, TMEM53, TMEM63A, TRAK1, USP34, UTP18, VAMP2, VEGFA, WAPL, WDR76, WSB1, ZFYVE9, ZMYND8, ZNF451, ZNF609, ZNF652, ZNF721, ZNF770, ZW10, ZZEF1

Decreased expression (97):
ACAD10, ACSL4, ADGRE5, ADPRM, ANXA2P3, APOD, APOLD1, ARC, ATP13A2, BAGE, BCL9, BTBD8, CA5BP1, CHST7, CLIP4, CRLF1, CSTA, CUEDC1, CYP17A1, DGCR11, DMTN, DNM1, DNMT3A, EDAR, EHD4,
F2R, FAAH, FAM131A, FARP2, FOXA1, FRS2, FYCO1, GLS2, GNAZ, GPR27, GTF3C5, HSD17B14, IFT88, IL4R, IMPACT, ITPKC, KCNK12, KLHL21, KLK5, LHPP, LPXN, LRP5, METTL16, MICAL1, MICOS10P1,
MMP15, MRPL41, MUTYH, MVP, NEIL3, NOL12, PELI1, POLL, POMT2, POPDC3, PPT2, PRELID3B, PRPH, PTDSS2, PTPRCAP, RAB3A, RAD54L2, RAMP1, RASAL1, RNF126P1, RPGR, SCNN1B, SIX1, SLC12A9, SLC2A8,
SMPD2, SPATA2L, SPSB1, ST3GAL5, SYNC, TAF15, TAF4B, TENT5C, TH, TMEM209, TRIM21, TTBK2, TTC23, TTLL1, TUBG2, XAB2, YY2, ZFP37, ZNF205, ZNF551, ZNF606, ZNF639
